# GSE97352 1 V 2 DASATINIB HUMAN

Organism: Homo sapiens
Source: Enrichr library RummaGEO DrugPerturbations 2025
Set type: genes differentially expressed after treatment with a drug or compound
Resource: https://rummageo.com/

Up-regulated or higher (935):
PLP2, GAL3ST4, ATP5ME, SMIM14, AACS, RBP5, ATP8A1, BCL6, HSD17B14, PIGQ, ZNF395, RAC2, BANK1, MAML3, MMAB, LGALS3BP, C2CD4C, PLXNB1, JPH4, PPP1R21, AGAP2, JAKMIP2, MS4A4A, MYBPHL, DBNL,
PRDX5, ADCY6, LGALS1, KCNMB4, NOX3, KDM5B, CCDC184, PRKCH, RAPGEFL1, MACROD2, SPRED1, P2RY14, ZMAT1, YJEFN3, SLC38A4, APOBR, PLSCR3, UNC119, GYS1, HOMEZ, NAGK, EHBP1L1, COL6A1, KMO, ST6GAL1,
OCIAD1, TOP2B, ZFP36L1, ATPAF2, LIMD2, RHOQ, TEC, PTX3, SMC6, H3-3B, KCNMB1, CACNB1, C2orf15, CYTH2, GSTK1, SH3BGRL3, LMNTD2, TNFSF9, BCAS3, PPP1R10, EYA4, POLD4, ECM1, SIPA1L2, PTPN22,
ABCD2, CERCAM, ZYX, FZD2, NCDN, SLC38A5, CSTB, ZFPM1, IQCN, RRN3, LPAR5, HGS, RSRP1, NOVA2, GTPBP2, NDUFA13, SGCE, TMEM63B, LASP1NB, STK4, NALF1, CYTH1, ZBTB7B, TPRA1, PSD4,
TPT1, ANKZF1, NCKAP5L, USP2, PTK2B, ZBED3, PLVAP, ANKRD65, STK17B, IL12RB1, RNASET2, SEMA6B, APOOL, PRCP, ZNF69, SLITRK6, PCDHGC3, HLX, SIL1, GPR132, NFE2L1, MCAM, CRTC2, RIPK3, GLI1,
ARL9, MAN1C1, PGGHG, CITED2, CD33, SKIL, SIGLEC9, IFRD1, RPL7A, ADAMTS13, CUL7, IFT81, MKNK2, ARHGAP29, CHRNB1, RAB5B, ANKRD34A, MSL3, ARHGAP9, APLF, ATOSB, IAPP, VWA5A, ATF7IP, MMP11,
DHRS1, ST8SIA5, CRYBB1, ABHD4, GNAI2, NDRG1, ANO9, FBXO44, SPINT2, DCHS2, ACADVL, ATP6V1B2, NIPSNAP1, SACM1L, MAST3, LAMA2, SLC16A3, CCNA1, TBC1D3L, PCBP4, SLC2A3, CDC42EP3, BTG1, CEP170B, FAT1,
RFXANK, MPZ, TCF7L2, MTOR, CCS, SHFL, AMBN, CILP2, LSAMP, SMIM3, ARHGEF25, SMPD1, WDFY4, TSC22D3, SPTBN4, SCPEP1, SPINT1, LRP10, CD44, HAGHL, TMEM198, SDSL, GSK3B, PON2, PIK3C3,
RGS18, KLK13, TBKBP1, GARRE1, CTSO, MFAP3L, SMARCD3, NBR1, C16orf54, PFKFB4, LRRK2, CXorf65, FAU, SLC6A20, ERI1, NGFR, CD53, UNC5B, LTA, LPAR2, COL7A1, CSNK1G2, RHBDF1, C1orf54, LTBP3,
ACBD4, FOXO3, BMAL1, RPS14, SSX5, SERTAD3, ACSL5, KCTD21, ANKRD24, H3C7, MGAT4B, RPL27A, AZIN2, YPEL5, SSX4, CMTM5, SOS1, RTL3, CHPF2, ARL16, NDUFS5, C3AR1, PLEKHN1, AKAP9, WBP1L,
ABCA7, SH2B1, STK36, H2BC12, NEK10, FAM241A, ATP6V1G2, CSPG4, TRABD, CYTH4, BMP8B, THRA, FAM229A, GZMK, TOM1L2, ID3, PORCN, FOSB, NFATC4, KRABD4, IMMP2L, ARFGAP2, RELB, RPL3, ESYT1,
GDF11, EIF4G3, DNAI7, NAB2, WIPI1, LMTK3, UBL4A, DOCK8, PLPPR2, CLHC1, ZNF581, OPLAH, MS4A1, DACT1, ZNF439, TCP11L2, GLT8D1, SOCS3, CTSC, PIK3IP1, NLGN2, GRIK5, MAP3K1, PBDC1, FBRS,
OST4, PNPLA8, LILRB5, GPC1, FUCA1, ENTREP2, TES, SYNGAP1, PRMT2, DNAJC10, RBKS, PHF23, DNER, DYSF, HHAT, WDR13, OAZ2, UROD, ARLN, FAM107B, PHKA1, NFIL3, ANO8, TMSB4X, UNC13D,
PARP10, TXLNB, FN1, SH3BGRL, TRIB1, WDR83OS, CLEC1A, PPAN-P2RY11, DTX3, JAM2, GXYLT1, RCOR2, ATP6AP1, UNC5D, BMF, GRN, TMSB10, MSGN1, TENT2, FRAT2, SYT1, RAB17, FCGR2B, HSPG2, NCF4,
MAP4K2, STX7, DNAJB5, ABAT, SESN3, ICAM2, RBCK1, SPI1, EVI2A, LASP1, TMPRSS4, SLC2A6, FNBP1, MS4A7, LGMN, ABTB1, SUCLG2, LY6G5C, CADM2, RPS29, CYB5D2, CORO1A, TBC1D10C, BMAL2, ECHS1,
CIART, HVCN1, H2AC6, LMO4, PLEC, CFAP70, CD276, EEF1A1, ARID4B, EZH1, DDIT4, DENND2D, ELOVL6, ARHGAP25, ADAM19, DOK2, TOX4, NCKAP1L, PARP8, GPT, UBTD1, MYBPC3, RNASEK, RGS4, CARD8,
NPC1, SERPINE3, MAPRE3, GJA4, SERPINB8, P4HA1, PPP1R15A, PCDHGA2, GMPR, FSTL4, ARMCX6, PLCB2, PRICKLE2, C11orf24, IFI6, SNPH, TBC1D2, CD180, UCN2, INO80B, CCDC9B, ZNF875, CYSRT1, SLC2A11, GPRASP1,
SLC25A29, VPS45, SPRY2, NME3, SLC25A41, TCTN1, PDE4D, AK5, CD70, PTPRN, CD82, AP5Z1, SYT12, PRAF2, N4BP3, STK38L, SSR2, MARCHF2, TOB2, H2BC21, FADS2, FSD1, ARHGEF9, BRSK1, NCAPG,
SRPK3, TNNT1, PCYOX1, SDCCAG8, APOBEC3C, BCLAF3, ACTG1, UBC, ZNF10, DOCK10, ZNF703, UGP2, RPL22L1, ELL2, MYADM, CAMSAP2, DNAAF9, RBM5, MICALL1, MYO1G, MYLK2, PRKAG2, PLXNA3, AGPAT1, RAB43,
CALCOCO1, QSOX1, TNF, CHMP1B, MSRB2, STAT6, MRPL33, RPL11, RAPGEF1, CAV1, SYVN1, PCTP, IL4I1, TMEM71, GLIPR1, DOC2A, NCSTN, MCF2, ERMAP, GPR63, TMC8, RHBDL1, PHEX, IDUA, KDM6B,
FXYD5, ADGRE5, P2RX4, VPS72, PCYOX1L, SLC2A14, PGAP3, CD69, CRTC1, GDPD2, INTS3, CITED4, TXNRD2, NFE2, SLFN5, GMIP, USP20, COL1A1, CA13, TSC2, ING4, SH3BP5L, TUBA1A, ATXN7L3, SPARC,
CREB3L4, CHML, MTCH1, PARP3, CCNG2, PNKD, FRAT1, RPS20, IDS, SLC35A4, SARAF, ASGR2, CCPG1, GJA5, EME2, UQCC1, SUOX, TRANK1, CTC1, MXD4, FHIP1B, SEMA4A, SYT5, YPEL2, PAQR6,
PCM1, MT1E, ABCD1, LLGL1, JUP, KMT2E, RGS3, ARF3, CD248, FAM234A, PDE1B, PDGFRB, GPR65, STAT2, CAMK2A, GRIPAP1, PLTP, SCD5, RASAL3, SLC75A1, ITGB7, CNRIP1, LANCL2, SELENOW, PNMA1,
VASP, HBEGF, LZTS3, NCOR2, LYST, SERPINH1, PTGES3L-AARSD1, FRY, TRIM46, PCCB, MYLIP, SEMA3B, PHF21A, PCDHGB4, F11R, TSPYL4, MVP, THSD7B, PNPLA6, GPSM3, PNRC1, GOLGB1, PDPN, ZER1, RPL37,
PACS2, UBE2H, ITGA4, CLBA1, KIF13A, PEX11B, DCTN6, PHF19, MUC16, QPRT, ANXA1, BCAT2, BNC2, ATP2C1, CDC37, PCYT1A, NUMA1, CYB561A3, CD28, PER3, RPL13A, RHOC, MAP3K12, GTF2I, GBA2,
TIMP1, EVI5L, SLC25A1, PRSS35, TSPYL2, CACNA2D4, PRRT2, MYO1F, TBC1D16, SORT1, COL16A1, ZNF117, PCDHB9, LZTR1, LANCL1, SNX25, LDB2, CDC42EP2, MYL11, PRR36, LMBR1L, LZTS1, ARMH4, ATP6V1G1, ARHGAP30,
HDAC10, RBMS2, KCNK10, KCNJ16, TMEM150A, LPXN, OTUB1, SH3GLB2, CALHM2, UBXN1, WDR37, PLEKHF2, SLC43A2, DCTN2, PTPN6, MAP6, CTNNA2, DELE1, H6PD, SFXN3, MYL4, ADM2, FCRLA, TPM4, HTR3A,
THSD4, TGM5, RAB40B, MBOAT7, RPL19, ORAI3, PCGF2, CD72, MGAT5, DGKI, ZNF280D, PCMTD1, ZFTRAF1, YPEL3, RARG, ZBTB48, ALPK1, DECR1, S100A4, SAT2, C3orf62, BST2, TMT1A, HBP1, ASAH1,
RNF44, CHRNA6, SESN1, EHD1, CAPNS1, SLC25A23, CASP9, MX2, ALOX5AP, SLC6A12, PDE6G, TMEM8B, TCN2, ESM1, SLC45A4, SREBF1, DNAJB2, ZFHX2, ARL6IP5, CNTNAP2, RGS2, SLC4A8, TNFSF13, DDIT4L, MAN1B1,
MICALL2, MYOM1, CHPF, KLHL30, KCNJ15, NBDY, SERINC1, AGER, FBXW4, BMPR1A, ARID4A, EGFL7, FGD3, USF1, DAAM1, FMNL1, SOWAHD, MAP7D1, CD59, SPATA20, CST3, DUS4L-BCAP29, TMEM101, WDR11, FGD2,
PLEKHA4, TBC1D17, PROKR1, ZNF513, ECM2, SPEG, APBB3, S100A11, CNN2, SEPTIN1, TLR4, GPR173, IFI30, CMC1, TUBB4A, BAK1, CNOT8, COL5A3, MOB3A, RPS18, NLGN3, GABARAP, SLC2A5, BASP1, AKAP13,
RGS1, TRAF1, CCDC78, DHRS12, SHISA5, TESC, NEDD9, CLSTN3, GREM2, NECAB3, MAP3K8, ARPC2, LRP12, TTC13, ARHGAP15, APOBEC3B, MYL5, BSDC1, KLHL24, OS9, CD19, TMEM237, ARHGAP27, MICAL1, ICAM3,
CD79A, INHBE, DDX4, PRKAR1A, BMP2K, DLGAP4, SEPTIN2, GRK4, FES, UBL5, ZBTB4, TECPR1, RB1CC1, NT5E, NAT16, CYFIP2, SLC4A7, SAMD9L, GRINA, KIFC2, RBM20, PRR29, GLI4, EXTL1, ARSD,
PRKCG, TBC1D25, PHLPP1, ADSS1, RAB40C, ST6GALNAC4, TRAF3IP3, GPR174, TGFBI, ENGASE, DPH1, MAN2B1, CREB5, LRRC41, MYL6, DNAJB6, FASTK, TMEM25, RPS11, CALML6, TXN2, GZMB, SPTLC3, RPL29, TUBA1C,
TRIM66, CAMKK1, CACNA1A, BCL9, MTURN, LDAF1, TMC6, DUSP16, HSD17B11, SPEGNB, OVCA2, SMIM24, TJP3, KCTD11, RTN4RL1, ENPP3, ABI1, DDX53, ESPNL, MAPK8IP3, DENND1C, FBXL20, NRSN2, RPS6KA2, SERPINF1,
AOPEP, WBP1, ATP13A1, CTSG, KDM4A, RHOBTB1, OPN3, PLEKHB1, SPHK2, SHC1, YIPF3, LPIN1, STIM2, SECISBP2L, TMEM184B, ZNF385D, CNTNAP1, SYT3, SFTPA2, RRAS, THBS3, DHRS3, PCNX2, TOB1, SIRT2,
ACAA1, NRBP2, WIPF1, ATP6V0E1, GABARAPL1, STXBP2, HTR1D, PBXIP1, PBX4, ZNF827, GPCPD1, TMEM100, ZMYND8, IVD, MZF1, MDH1, BCL9L, TM7SF2, ABCC10, SLC25A14, ADGRL1, NEGR1, SURF1, IL2RG, SYTL1,
SGK1, LZTS2, EMP3, KCNN4, INF2, PTCRA, RPL34, LILRB2, CHRNA1, NANOS1

Down-regulated or lower (1188):
AAAS, AARS1, AATF, ABCB10, ABHD17B, ABHD17C, ABHD3, ABL2, ABTB3, ACCS, ACD, ACSL1, ADA, ADAM33, ADAM9, ADAMTS1, ADAR, ADAT1, ADCY7, ADCY8, ADCY9, AEN, AFG2A, AGO2, AHCTF1,
AIRIM, AK2, AK4, AKAP1, AKAP11, AKAP12, ALDH3B1, ALKBH2, ALMS1, AMER1, ANAPC1, ANGPTL2, ANKHD1, ANKLE1, ANKLE2, ANKRD11, ANKRD33B, ANKRD44, ANKS6, ANO6, ANP32B, ANP32E, ARHGAP10, ARHGAP20, ARHGAP21,
ARHGAP26, ARHGEF28, ARMC10, ASAP1, ASB13, ASF1B, ASIC2, ASPM, ASS1, ATAD2, ATAD5, ATP10A, ATP1A4, ATP2A2, ATXN1L, AUNIP, AURKB, B4GALT2, B4GALT5, BAG2, BAG4, BARD1, BATF3, BAZ1B, BBX,
BCCIP, BCL6B, BEND4, BEND6, BEND7, BICRAL, BIRC5, BIVM, BLM, BLMH, BLNK, BLTP3A, BLTP3B, BRCA1, BRCA2, BRD7, BRI3BP, BRIP1, BRIX1, BTN3A1, BTN3A2, BUB1B, BYSL, C12orf75, C18orf54,
C2CD2, C2CD3, C2orf69, C8orf88, CABIN1, CABLES2, CACYBP, CAMK4, CAMKK2, CAMKV, CAND1, CANX, CARMIL1, CARS1, CASP8AP2, CBFB, CBX5, CCDC117, CCDC150, CCDC66, CCDC85C, CCDC86, CCDC93, CCNA2, CCNE2,
CCNF, CCNJ, CCP110, CCT4, CCT5, CCT6A, CD247, CD99, CDC20, CDC25A, CDC42BPA, CDC45, CDC6, CDC7, CDCA3, CDCA4, CDCA5, CDCA7, CDCA7L, CDK1, CDK2, CDKN3, CDT1, CDV3, CEBPA,
CECR2, CELF1, CENPF, CENPH, CENPK, CENPM, CENPN, CENPO, CENPU, CENPW, CEP135, CEP152, CEP192, CEP350, CEP41, CEP55, CEP78, CEP85, CETP, CFAP20DC, CFAP52, CFDP1, CGN, CGREF1, CHAC1,
CHAF1A, CHAF1B, CHCHD4, CHD9, CHEK1, CHEK2, CHORDC1, CHRDL1, CHRFAM7A, CHRNA5, CHST15, CHST3, CIB2, CIP2A, CKAP2L, CKLF, CKS1B, CLCC1, CLINT1, CLNS1A, CLSPN, CLSTN1, CMSS1, CMTM4, CMTM8,
CNNM3, CNOT1, CNTN2, COA1, COASY, COBL, COCH, COL6A3, COL8A2, COPRS, CPAP, CPNE2, CPNE7, CPSF6, CPSF7, CRACR2A, CRYBG3, CRYZ, CSE1L, CSGALNACT1, CSNK2A2, CSNK2A3, CSTF2, CTCF, CTDSPL,
CTNNAL1, CTNND1, CTPS1, CTSH, CTU2, CXCL12, CYB5R5, CYCS, CYFIP1, DAAM2, DAB2IP, DAND5, DARS1, DARS2, DBR1, DCAF1, DCAF16, DCBLD2, DCK, DCLRE1B, DDI2, DDIAS, DDR1, DDX11, DDX19A,
DDX46, DDX54, DDX56, DEFB131B, DEK, DENND1A, DEPDC1B, DERL3, DGKH, DHDDS, DHFR, DHFR2, DHX15, DHX37, DHX9, DIAPH3, DIP2C, DIPK2A, DIRAS3, DIS3L, DLGAP2, DLGAP5, DMAP1, DNA2, DNAAF5,
DNAJC21, DNAJC5, DNAJC6, DNAJC9, DNMT1, DNPEP, DNTT, DPEP1, DPH2, DROSHA, DSCC1, DSG2, DSN1, DTL, DTX1, DUT, DYRK3, E2F1, E2F2, E2F8, EBNA1BP2, ECHDC2, EDC4, EEIG2, EIF2AK2,
EIF3B, EIF3J, ELFN2, ELK4, ELMO1, ELOVL2, EMC8, EME1, EMP2, ENOPH1, EOGT, EPB41, EPB41L2, EPRS1, ERCC6L, ERG, ERI2, ERLIN1, ERLIN2, ESD, ESF1, ESPL1, EXD2, EXO1, EXOSC2,
EXOSC6, EXPH5, EYA3, EZR, FAIM, FAM111B, FAM124A, FAM169A, FAM81A, FAM89A, FANCA, FANCD2, FANCG, FANCI, FARP2, FBL, FBXO33, FBXO43, FBXO5, FCHSD2, FER, FGD1, FIGNL1, FIP1L1, FIRRM,
FKBP4, FLT3, FNIP2, FOCAD, FOXN2, FOXP2, FOXRED2, FSTL1, FTO, FTSJ3, FUBP1, FUCA2, FUS, FUT4, FUZ, FZD5, G3BP1, GABPB2, GALNS, GALNT12, GALNT18, GAN, GAREM2, GARS1, GART,
GAS2L3, GATAD2A, GATM, GBP4, GCLM, GCN1, GCSH, GDPD4, GEMIN4, GEMIN5, GFI1, GFOD1, GGA2, GGCT, GINS1, GINS2, GINS3, GINS4, GLP1R, GLRX3, GMFG, GMNN, GMPS, GNA11, GNA15,
GNAZ, GNB4, GNG11, GNG12, GNPDA1, GNPNAT1, GOLM1, GOT2, GPD1L, GPM6A, GPM6B, GPR12, GPT2, GRAMD1B, GREB1, GRK2, GSTCD, GTF2H2, GTF2H2C_2, GTPBP1, GTSE1, GUSB, H2AJ, H2AZ2, HACD4,
HADH, HASPIN, HAUS2, HAUS3, HAUS4, HAUS6, HAUS7, HCFC1, HDAC4, HECTD1, HELLS, HERC5, HERPUD1, HIP1R, HJURP, HLA-A, HLA-B, HLA-C, HLA-DQB2, HLA-DRB1, HLA-DRB4, HLA-F, HLTF, HMGA1, HMGB1,
HMGB2, HMGN2, HNRNPA3, HNRNPD, HNRNPF, HNRNPR, HNRNPU, HPDL, HSP90AA1, HSPA9, HSPD1, HSPH1, HTR1F, HTR7, HUNK, ICE2, ICMT, IDH3A, IFT56, IGF2BP2, IGLL5, IKZF3, IL12RB2, IL4R, ILDR2,
IMMP1L, INCENP, INPP5D, IPO4, IPO5, IPO7, IQCE, IQCJ-SCHIP1, IQGAP2, IRF4, ISOC1, ITGA2, ITGA9, ITGB3BP, ITPK1, ITPR3, ITPRID2, ITPRIPL1, JADE1, JADE2, JADE3, JAG2, JAKMIP1, JPH1, JPT2,
KAT6A, KAZN, KCNA3, KCNH4, KCNJ12, KCNQ3, KCTD12, KCTD20, KDM3B, KHDC1, KHSRP, KIAA1549, KIF11, KIF14, KIF20B, KIF22, KIF24, KIF26A, KIF2C, KIF4A, KIFC1, KIRREL1, KLHDC4, KLHL11, KLHL23,
KLHL33, KLHL8, KMT5A, KNL1, KNOP1, KNTC1, KRIT1, KYAT1, LARP1, LARP4, LBR, LCOR, LDHA, LIMS1, LMNB1, LMNB2, LMTK2, LNPK, LNX2, LOC102724428, LOC102724560, LPCAT1, LPGAT1, LPIN2, LRIG1,
LRP8, LRR1, LRRC4, LRRC58, LRRC59, LRRC8C, LRRCC1, LRTM3, LUZP1, LY6H, LYAR, LYRM7, MAD1L1, MAD2L1, MAFG, MAGED4, MAGI3, MAGOHB, MAML2, MAP3K2, MAP3K20, MAP3K4, MAPDA, MARS1, MARS2,
MASTL, MBD4, MBNL3, MBOAT2, MCM10, MCM3, MCM4, MCM5, MCM6, MCM7, MCM8, MCMBP, MCUR1, MDC1, MELK, MERTK, MGA, MIS18A, MIURF, MKI67, MKLN1, MKRN3, MLKL, MMP12, MMS22L,
MND1, MORC4, MPHOSPH8, MPHOSPH9, MRE11, MRPL15, MRPS15, MRTO4, MSANTD3, MSH2, MSH5, MSI2, MSTO1, MTCL1, MTDH, MTFP1, MTHFD1, MTHFD1L, MTHFD2, MTR, MTRR, MYB, MYBBP1A, MYBL2, MYH10,
MYO18A, MYO3A, MYO7A, MYOZ3, MZT1, NAA15, NAA16, NAA50, NACAD, NAE1, NAGA, NAMPT, NANOGNB, NANP, NANS, NARS1, NASP, NCAPD2, NCAPD3, NCAPG, NCAPG2, NCAPH, NCAPH2, NCKAP5, NCOR2,
NDC1, NECAB1, NEDD4, NEIL3, NEK4, NEMP1, NFATC3, NFXL1, NHLRC2, NID2, NINL, NIP7, NIPBL, NKD2, NLE1, NLN, NLRC5, NLRP4, NNT, NOC3L, NOL6, NOM1, NOP14, NOP56, NPAS3,
NPR2, NPRL3, NRIP1, NRTN, NSD2, NSD3, NSUN5, NT5C2, NUCKS1, NUDT21, NUF2, NUFIP2, NUP107, NUP133, NUP188, NUP205, NUP43, NUP50, NUP58, NUP93, NUSAP1, NXN, OAF, ODF2, ORC6,
OTUD3, OTULIN, P2RY8, P4HA2, PA2G4, PABIR2, PAICS, PAQR4, PAQR8, PARP14, PARPBP, PATL1, PAX5, PAX9, PAXIP1, PBRM1, PCBP1, PCGF5, PCNA, PCNT, PCSK6, PDE2A, PDIA2, PDIA4, PDIA6,
PDLIM1, PDP2, PDPR, PDS5A, PDS5B, PDSS1, PFAS, PGM2, PHACTR2, PHETA2, PHF10, PHF2, PHF3, PHF8, PHGDH, PHLDB2, PHLPP2, PI4K2B, PIEZO1, PIGW, PIK3CG, PIK3R1, PITPNB, PKMYT1, PKP4,
PLCG2, PLCH1, PLEKHG4, PLEKHG4B, PLK1, PLK4, PLS1, PLXDC2, PLXNA1, PM20D2, PNO1, PNPT1, POC1A, POGLUT2, POGLUT3, POLA1, POLA2, POLD1, POLE, POLE2, POLG2, POLR1G, POLR2C, POLR2D, POPDC1,
POPDC3, POU2AF1, POU2F1, PPARGC1B, PPFIBP2, PPIF, PPIH, PPM1E, PPM1F, PPP1R14C, PPP1R15B, PPP1R26, PPP5C, PPRC1, PRIM1, PRIM2, PRKCB, PRKCZ, PRMT2IP, PRMT3, PRMT5, PRPF19, PRPF38B, PRPS2, PRR11,
PRR23E, PRR5, PRRC2A, PRRC2B, PSAT1, PSIP1, PSMA6, PSMD11, PSMD5, PSME2, PSMG1, PTAR1, PTBP1, PTGES3, PTGFRN, PTPMT1, PTPN18, PTPRF, PUM2, PUM3, PURB, PUS7, PWP2, PYCR1, PYDC1,
PYGO1, QNG1, QRSL1, QSOX2, R3HDM1, RAB11FIP5, RAB33B, RABEPK, RACGAP1, RAD18, RAD21, RAD51, RAD51C, RAD51D, RAD54B, RAD54L, RAI14, RALGPS2, RASAL1, RASAL2, RASGRP2, RASIP1, RASL10B, RAVER2, RBBP7,
RBBP8, RBFOX2, RBL1, RBM12, RBM14-RBM4, RBM15, RBSN, RCC1, RCCD1, RCSD1, RELL1, REV1, REV3L, RFC2, RFC3, RFC4, RFC5, RFWD3, RGMA, RGPD6, RGPD8, RIBC2, RIOK1, RIOX2, RLIG1,
RMI2, RNASEH2B, RNF138, RNF169, ROBO3, ROCK2, RPAP2, RPF2, RPGRIP1L, RPH3AL, RPIA, RPL39L, RPL7L1, RPP30, RPRD1B, RRAD, RRM1, RRM2, RRP12, RRP8, RRP9, RRS1, RUMY1, RUMY2, RUMY3,
RYBP, SAE1, SAPCD2, SAV1, SCAF4, SCAI, SCARB1, SCD, SCML2, SCN5A, SEC14L3, SEC63, SECISBP2, SEH1L, SEMA4D, SENP1, SEPHS1, SEPTIN11, SERBP1, SESTD1, SETBP1, SETD7, SF3B3, SFMBT1, SFR1,
SFXN1, SFXN4, SGO1, SGO2, SHMT1, SHMT2, SHQ1, SIN3A, SKA1, SKA2, SKA3, SLBP, SLC12A2, SLC16A1, SLC18B1, SLC19A1, SLC1A1, SLC1A4, SLC1A5, SLC20A1, SLC22A16, SLC25A15, SLC25A19, SLC25A32, SLC25A40,
SLC26A2, SLC29A1, SLC35E3, SLC35F2, SLC37A4, SLC3A2, SLC43A1, SLC43A3, SLC5A6, SLC6A6, SLC7A1, SLC7A3, SLC7A5, SLC7A6, SLCO4A1, SLF2, SLFN11, SLK, SMARCA5, SMC1A, SMC3, SMC4, SMC5, SMCHD1, SMCO4,
SMG8, SMIM33, SNRPA1, SNRPB, SNTB2, SNX16, SOD2, SON, SOX18, SP4, SPATA13, SPATA33, SPATS2L, SPC24, SPC25, SPCS3, SPDL1, SPTA1, SPTY2D1, SRPK1, SRSF1, SRSF10, SRSF7, SSB, STARD13,
STIP1, STK24, STK39, STOM, STRBP, STRN, STT3B, STX1B, STXBP5L, SUV39H1, SUV39H2, SUZ12, SVIL, SVIP, SYDE2, SYNCRIP, SYNE2, SYNM, TAF4B, TAF5, TARS1, TASL, TASOR2, TBCD, TCERG1,
TCF19, TCHP, TCL1A, TCOF1, TCP1, TEAD4, TEDC2, TENT4A, TERF1, TERT, TEX15, TEX30, TFDP1, TFR2, TFRC, THAP12, THRAP3, THUMPD2, TICRR, TIMELESS, TIPIN, TK1, TLE3, TMED5, TMEM106C,
TMEM123, TMEM164, TMEM170A, TMEM185B, TMEM192, TMEM201, TMEM209, TMEM245, TMEM54, TMPO, TNFRSF8, TNK2, TNPO1, TNRC6C, TNS1, TNS3, TONSL, TOP2A, TOP3A, TOPBP1, TOX3, TPM2, TPX2, TRA2B, TRAF3,
TREX1, TRIM14, TRIM2, TRIM25, TRIM6-TRIM34, TRIP13, TRPM7, TSLIG3A, TTC16, TTC7A, TTC7B, TTF2, TTL, TTLL12, TUB, TUBG1, TUBGCP3, TUBGCP4, TWNK, TXLNG, TXNRD3, TYMS, UAP1, UBA2, UBL4A,
UBN1, UCK2, UFD1, UGCG, UGT8, UHRF1, UMPS, UNC93B1, UNG, UNKL, UQCC3, URB2, USP1, USP13, USP32, USP37, USP48, USP49, USP54, USP7, UTP20, UTP25, UTP4, VEGFA, VPREB1,
VPS13A, VRK1, WDCP, WDHD1, WDR35, WDR43, WDR5, WDR62, WDR76, WDR77, WDR89, WEE1, WLS, WNT9A, WRAP53, WWC1, WWC2, WWC3, WWOX, WWP2, XBP1, XPO1, XPO5, XPOT, XRCC2,
XRCC3, XYLB, YARS1, YBX3, ZBTB2, ZBTB25, ZBTB44, ZC3H18, ZC3H7B, ZC3H8, ZCCHC14, ZCCHC4, ZDHHC20, ZFP36L2, ZFP92, ZNF114, ZNF121, ZNF202, ZNF222, ZNF311, ZNF320, ZNF331, ZNF367, ZNF445, ZNF507,
ZNF525, ZNF530, ZNF551, ZNF587B, ZNF594, ZNF660, ZNF678, ZNF704, ZNF724, ZNF90, ZNG1A, ZNRF3, ZWILCH

Study: GSE97352
